# ITGA2B

Organism: Homo sapiens
Source: Harmonizome dataset CM4AI KOLF21J CRISPRi Gene Perturbation Atlas
Set type: gene perturbation
Association: gene-gene perturbation associations by differential expression of gene A following perturbation of gene B
Measurement: gene expression by RNA-seq

integrin, alpha 2b (platelet glycoprotein IIb of IIb/IIIa complex, antigen CD41). ITGA2B encodes integrin alpha chain 2b. Integrins are heterodimeric integral membrane proteins composed of an alpha chain and a beta chain. Alpha chain 2b undergoes post-translational cleavage to yield disulfide-linked light and heavy chains that join with beta 3 to form a fibronectin receptor expressed in platelets that plays a crucial role in coagulation. Mutations that interfere with this role result in thrombasthenia. In addition to adhesion, integrins are known to participate in cell-surface mediated signalling. [provided by RefSeq, Jul 2008] (NCBI Entrez Gene Database, 3674)

Increased expression (219):
HDX CD14 ADRB2 CD160 ZNF662 SLC35G5 HES7 PGBDF SKOR2 LRRC55 SLC6A7 ASB15 ZNF99 ARHGDIB COL19A1 SIX3 TMPRSS11F HMGCLL1 FOLR1 MYO7B GOT1L1 PAX2 APOA2 SLC28A2 CPB1
CRIP1 LRRC61 MUC21 PTGS1 UBE2NL RPEL1 THEMIS LRRC10B TMEM71 XCL1 TAL2 OTUD6A ADGB TRPV6 CYP4F12 HAS1 GUCY2D GNAT1 HES2 CSNK2A2IP ANGPTL8 GOLGA6L7 DEFB108B ERVW-1 YPEL4
MCHR2 MYH4 SPEM1 CEACAM8 HTD2 BNIP5 THSD8 STRIT1 DPEP2NB GNG5B CPHXL SEPTIN12 VXN RNF227 SPATA46 SMLR1 APOBEC3A C1QL4 NHLRC4 C1orf162 CACNA1S CBLN2 TNFRSF19 ARL5C PTPRS
PRB2 EXOC3L4 FOXI2 ABCC11 NEURL3 DOK7 SPATA25 VSIG8 GATA3 DLK2 IL1R1 GSC CCIN LRRC24 THBD SEC14L3 CLEC18C OR52K1 FAM209A CGB1 TREH SLC47A2 TDRD10 KLHL41 KLF2
CDHR4 CDHR5 KRT222 RGSL1 MYF6 GAL3ST2 LRRK2 KLK11 COL6A5 STRC ZNF831 LAMB3 KCNA7 RAB6C SLC25A31 ORM2 PGR CTSE VAV1 DMRT1 PLA2G12B TPPP3 CEL RGS11 HLA-DQA2
SPRR2F PCDHGB5 SLX1A GRAPL CACNA2D4 PRAP1 ASCL2 RHOJ ACKR1 ZC2HC1B ICAM2 GALP EPX MAGEB17 PLEKHS1 TMPRSS15 STEAP4 TGM4 ST18 SPRN PFN4 HJV PTX3 MAK CDC27
CAPN7 MESP2 POU5F1B MYO1C TOR3A ATRX ANLN RTBDN USH1C TMA16 RRAS2 SMAD3 GJA1 BRMS1 ZNF213 MASP1 KDM4C HMCN1 MLKL FRMD8 WNT4 SRD5A3 PAGE4 LTF FBXL22
ZNF217 TBCD PRKN ZNF629 MAK16 FXYD1 ZDHHC4 GDPD4 DYNC2I2 NRG4 IFI35 ZNF324B TFPI CLPSL1 MANSC4 DDX47 HTR2B OSBPL7 SENP6 TPRKB TOR1AIP1 RFT1 SYCP2 NANOS2 ARFIP1
BRSK1 TAC3 DNAH17 SSR1 MED14 LANCL2 RILPL1 MPP2 HIGD1B BMAL2 RTTN MID1 ZNF888 TMEM178B NARS1 SCART1 ZNF219 BCL2L10 RNF217

Decreased expression (134):
CHST1, IKBKG, NIPA1, TAS2R30, CASR, POU5F2, NCBP1, FLNC, ZNF554, TASOR, H4C1, CCDC163, SERF1B, ENPP6, RNF39, ANXA13, MAEL, DNAJC28, PRSS53, OR2AG1, TMEM82, DCST1, CD101, ASCL5, GABRA1,
GMFG, CLCF1, GNRHR, C6orf58, GABRD, ASIC4, LRRC3, KLK4, PCDHA13, CLEC6A, HSD17B1, RAB36, NMBR, KLF4, FRG2C, ALDOB, KCNG2, OR56A3, SQOR, NXPE1, RAB44, SPACDR, IP6K3, DOC2B, HSPB8,
RUNDC3B, TPGS1, ZNF621, MMACHC, SLC14A2, YIPF4, DDX11, H2AC20, MRI1, FAM194C, NBEAL1, ZSWIM3, TFDP1, ABR, NCOA4, LIMD1, LOC107985101, U2AF1, TMEM258, IRS2, JUNB, MBD3, EMILIN2, SAT1, MEGF10,
KLHL5, GSTT2B, CLDN10, DHX58, ORC6, FKBP2, CCNP, STARD10, SERPINB9, SGF29, GSTCD, HSPA8, EBF3, C3, SPATA12, ATP7A, PELI3, ASRGL1, NKIRAS2, PA2G4, ENTREP2, TSPAN6, PLEKHB2, AKAP3, ROGDI,
GHR, PAPPA2, ZNF611, FEM1C, NTMT2, MAMLD1, GLI3, SPRY1, UBE3B, EXOC3, SPICP3, TRDN, FLACC1, C19orf73, IL17C, AHNAK2, SLC17A6, SMC3, BHLHE40, CDK5, MRNIP, PLD5, SPPL2A, UCHL3, CCDC174,
CIC, TP53, ZNF133, TESC, EPDR1, MLLT3, PRSS35, SBK1, FGF2
